Gene list: A549 KI8751 10NM 24H
Species: Homo sapiens
Database: Enrichr library Sciplex Drug Perturbation Signatures 2025
Set type: genes differentially expressed after treatment with a drug or compound
Resource: https://jaspar.elixir.no/

Up-regulated or higher (499):
ABCC1, ABCC2, ABR, ABTB3, ACACA, ACAP2, ACSL3, ACTN4, ADAM9, ADD3, AFG2A, ALDH1A1, ALDH3A1, ALDH3A2, ALMS1, ANKRD11, ANO6, ANXA1, ANXA2, AP1B1, AP1S3, AP3B1, APTX, ARB2A, ARHGAP11A,
ARHGAP11B, ARHGDIA, ARPP19, ARTN, ASPH, ASTN2, ATAD1, ATAD5, ATIC, ATP5MC2, ATP6V1E2, ATP6V1H, ATXN7, B4GALT5, BDP1, BICD1, BMP4, BMP6, BRCA1, BRI3BP, BUB3, C5, CAMKMT, CARNMT1, CAVIN1,
CCDC57, CCDC6, CCND3, CCNJL, CCNT2, CCNY, CCT3, CD151, CD2AP, CDC123, CDC50A, CDK19, CDK5RAP2, CDKAL1, CDKL1, CEACAM6, CELSR1, CENPE, CENPF, CENPK, CEP128, CEP250, CEP350, CEP89, CGGBP1,
CHSY1, CISD1, CLASP2, CLIC1, CLPTM1, CLSTN1, CLTA, CLU, CMIP, CNIH1, CNOT10, COBL, COL4A5, COL5A2, COMMD1, COMMD7, CORO1C, COTL1, COX8A, CPLANE1, CREB1, CSTF3, CSTPP1, CTDSPL2, CWC27,
CYFIP1, CYP24A1, DDRGK1, DDX54, DEK, DENND1B, DERL1, DKC1, DKK1, DNAJC5, DNMT1, DOCK5, DSPP, DSTN, DYNLL1, EBF1, ECHDC2, ECT2, EEF1A1, EHMT1, EIF3A, EIF3H, EIF3M, EIF4B, EIF5B,
EMP2, ENAH, ENO1, EPB41L4A, EPC2, EPRS1, ERCC3, ESRRA, EXOC4, EXOSC1, FADS2, FANCA, FANCI, FBXO17, FGFR4, FHIP2A, FLNA, FLNB, FLOT1, FOXJ3, FOXK1, FRMD8, FTH1, FTL, GABRB3,
GAPDH, GEMIN5, GINS1, GJD3, GLCE, GLIS3, GPBP1L1, GPC1, GPC6, GPHRA, GPR39, GTF3C4, H3-3B, HACD2, HDGF, HEATR1, HERC4, HGD, HIF1AN, HIVEP1, HMMR, HNF1A, HNRNPR, HP1BP3, HRNR,
HSPA4, HSPA5, HSPBP1, IFNAR2, IGSF11, ILRUN, IMMP2L, INO80, INTS6, IP6K2, ITCH, ITGB3BP, ITPKC, ITPRID2, IWS1, KANK1, KANK2, KAT6B, KCMF1, KCTD1, KDM5A, KIAA1328, KIF11, KIF1B, KIF21A,
KIF2A, KIF5B, KLF5, KNTC1, KPNA2, KPNB1, KRT18, KRT8, KRT81, KYNU, LDLRAD3, LGR4, LIMCH1, LIN28B, LMBR1, LMNB1, LRP6, LRPAP1, LRRC23, MAP2K1, MAP3K7, MAP3K9, MAP4K4, MAP7, MAP7D1,
MAPKAP1, MAPRE2, MARCHF6, MBOAT7, MCM3, MCM7, MCPH1, MED12, MED13L, MESD, METTL15, MGAT5, MGST1, MGST3, MICAL3, MIS18BP1, MKI67, MKLN1, MLEC, MLKL, MLLT10, MLLT3, MMAB, MON2, MORC4,
MPG, MPZ, MRE11, MRPL13, MRPL30, MSN, MTA3, MTCL1, MTR, MUC13, MUSK, MYO5A, NAA50, NCAPD2, NCBP1, NCLN, NCOA6, NDUFS4, NEBL, NEDD4L, NEDD8, NEO1, NHP2, NOL10, NOLC1,
NONO, NOTCH3, NOVA1, NPAS2, NQO1, NRCAM, NT5C3A, NUBPL, NUDC, NUP107, NUP155, NUP205, NUP98, OAS1, ODR4, OLA1, OTUD5, PANK3, PARD3, PARP14, PARP4, PBRM1, PCGF5, PDE4D, PDIA3,
PDS5A, PFN1, PHF14, PHGDH, PHIP, PHLDB2, PIGM, PIK3C3, PIR, PLCH1, PLEKHA7, PLK1, PLP2, POLK, PON3, POTEF, PPIG, PPP1R12B, PRDX1, PRKAA1, PRKCA, PRKDC, PROCR, PROS1, PRR11,
PRR14L, PRSS23, PSD3, PSMA4, PSMB2, PSMD1, PTPN11, PTPN21, PTPRJ, PUF60, PUS7, RAB10, RABGAP1, RACK1, RAD9A, RBFOX3, RBL1, RBM47, RC3H2, RCN1, RFWD3, RFX3, RGS3, RHOBTB1, RIMBP2,
RNASE3, RNF115, RNF213, RNPS1, RPGRIP1L, RPL10A, RPL23A, RPL35, RPL38, RPLP1, RPS19, RPS2, RPS6KA3, RRM2, RSL1D1, RSL24D1, RSRC1, RTCB, S100A10, S100A4, S100A6, SASH1, SCFD2, SCO1, SEC62,
SEMA3C, SF3A2, SFPQ, SGPP1, SH2D4A, SH3RF1, SH3RF2, SIPA1L3, SKIC3, SLC20A2, SLC25A17, SLC25A39, SLC25A5, SLC35F3, SLC38A6, SLC39A9, SLC3A2, SLC6A6, SLC7A11, SLC7A5, SLC7A7, SLC9A2, SLIT3, SMAD5, SMARCC1,
SMC3, SMG7, SMURF1, SMYD2, SMYD3, SNAPC1, SNRPA, SNX24, SNX9, SPSB1, SRBD1, SRPK2, SSBP2, SSX2IP, STAG2, STAT3, STAT6, STAU1, STK24, STK32B, STK4, STRBP, STX2, SUZ12, SYCP2,
TACC1, TAF1D, TAF3, TANGO6, TASP1, TBC1D14, TBC1D5, TBCA, TCERG1, TCF7L2, TEAD1, TEAD4, TGOLN2, THADA, TIMM23, TKT, TMED5, TMED9, TMEM101, TMEM131, TMPO, TMPRSS4, TNFRSF10D, TNPO3, TOP2A,
TPR, TRA2A, TRIM25, TRIM33, TRRAP, TSEN2, TUBA1B, TUBB4B, TUBG1, TUSC3, TXNRD1, TYW1B, U2SURP, UBE2H, UBL4A, UBR2, UBTF, UHRF2, UIMC1, USF3, USP3, USP32, USP4, UTP20, VAC14,
VEZF1, VEZT, WAC, WAPL, WDR33, WDR45B, WNK1, WWOX, XPO4, XRCC4, YWHAG, ZC3H18, ZFAND5, ZFC3H1, ZFHX3, ZFP64, ZMYND11, ZNF292, ZNF526, ZNF562, ZNF791, ZNRF3, ZSCAN12, ZXDC

Down-regulated or lower (500):
AAK1 ABCC3 ABHD3 ABL2 ABLIM1 ACER3 ACTR3 ACYP2 ADAM17 ADGRE5 AEBP2 AFF1 AFF4 AHCTF1 AKAP12 AKR1B1 AKR1B10 AKT3 AMBRA1 ANAPC5 ANK3 ANKFY1 ANKIB1 ANKRD44 ANXA4
ANXA7 AP2B1 APBB2 APP APPBP2 ARF4 ARFGEF2 ARFGEF3 ARHGAP26 ARHGAP35 ARHGAP5 ARHGEF28 ARHGEF3 ARL15 ARL5B ASCC3 ASH1L ASXL1 ATE1 ATP11A ATP1B1 ATXN2 B4GALT1 BAZ1A BBS4
BCLAF1 BHLHE40 BMPR1B BMPR2 BNC2 BRD10 BRD4 BRWD1 BTBD7 CA12 CACNA1D CADM2 CALD1 CALU CAMK1D CANX CAPN7 CARS1 CCAR1 CCDC91 CD109 CD81 CDK17 CDR2 CEBPZOS
CHPT1 CKAP4 CLINT1 CLIP2 CLIP4 CMSS1 CMTM8 CNTN1 CNTNAP3B COL4A3 COPB2 CP CPEB4 CPNE8 CRIM1 CRK CSGALNACT1 CSPP1 CST3 CTSA CUX1 CYP4F3 CYSTM1 DCAF10 DCAF7
DCBLD2 DDX1 DDX56 DDX59 DGLUCY DHX36 DIAPH2 DLGAP3 DNAAF9 DNAH14 DNM1 DNMBP DNMT3A DOCK10 DOP1B DSG2 DST EEA1 EEF1D EFNA5 EGR1 EHBP1 EIF2S2 EIF4G2 EIF4G3
ELF2 ELMO1 EML4 ENOSF1 ENSA EPC1 EPHX1 EPS8 ERC2 ERGIC1 ETFA EXOC6B FAM107B FARP1 FAT1 FBXL17 FBXL18 FBXO46 FCGBP FER FGG FHIT FLVCR1 FN1 FNDC3B
FOXP1 FRMD3 FUBP3 GATAD2A GATAD2B GCNT3 GIGYF2 GINM1 GLS2 GMDS GMPS GNB1 GOLGA4 GOLGB1 GPCPD1 GPRC5A GPRIN3 GPX2 GRAMD1A GRAMD1B GSE1 GSPT1 HDAC8 HDLBP HEATR5B
HECTD4 HGSNAT HIF1A HIP1 HM13 HOMER2 HOOK3 HSPA9 IDH1 IGFBP4 INPP4B INTS8 IQGAP2 ITFG1 ITGA3 JMJD1C KCNK1 KDELR1 KDM3B KDM5B KMT5B KPNA4 KPNA6 KRCC1 KTN1
LDLRAD4 LGALS12 LHFPL2 LMNB2 LMTK2 LOC112694756 LPGAT1 LPP LRBA LRIG1 LRMDA LRP10 LRP11 LRP1B LRRC59 LRRK1 LTBP1 LTBP3 LUC7L3 LYN MAGI2 MAN1A2 MAP1B MAP3K14 MAP3K20
MAPK6 MAPKAPK2 MAVS MEGF8 METTL16 MFGE8 MFHAS1 MGLL MISP MITF MLPH MORF4L2 MTFR1 MTHFD1L MTMR12 MTUS1 MUC5AC MUC5B MYO10 MYO19 MYO1E MZT2A NAA15 NBEAL1 NCEH1
NCKAP1 NCOR1 NDUFS1 NEB NFAT5 NFE2L2 NHSL1 NLK NR5A2 NRDC NRG1 NTN4 NUCB1 NUMB NUP62 OGA OPHN1 OSBP OSBPL10 OSBPL8 OSGIN2 P4HB PABPC1 PAPSS2 PBX1
PCDH9 PCDHB16 PCED1B PCM1 PCSK5 PCYOX1 PDE10A PDE3A PDE7A PDE8A PDLIM5 PDPR PDXDC1 PELI1 PERP PGM2L1 PHB2 PHF21A PHLPP1 PI4KA PICALM PIKFYVE PIP4K2A PIP5K1A PITPNC1
PITPNM2 PKM PLA2G4A PLCB1 PLCB4 PLD3 PLEC PLPP1 PMEPA1 POM121C PON2 POU2F1 PPCDC PPIB PPP2R3C PRKAR2A PRKD2 PROC PRPF8 PRTG PSMD8 PTGR1 PTGS2 PTK2 PTPRF
PTPRM QRICH1 R3HDM1 R3HDM2 RAB1A RAB6A RABEP1 RALGAPA1 RALY RANBP10 RANBP2 RAP1B RAPGEF2 RARRES1 RARS1 RASAL2 RBM3 RBM33 RBM6 RBMX RBPMS RDX RGS17 RHOBTB3 RHPN2
RIN2 RIOK3 RNASE1 RNF216 RNF41 ROBO1 RORA RPL13A RPL15 RPL18 RPL28 RPL29 RPL3 RPL37A RPLP0 RPS29 RPS5 RPS6 RPS8 RPS9 RPSA RRBP1 SAMD8 SANBR SBF2
SDCCAG8 SEC31A SEPTIN6 SERPINE1 SESTD1 SEZ6L2 SFTPA2 SHANK2 SHMT1 SIN3A SKIL SLC12A2 SLC1A5 SLC22A23 SLC22A3 SLC23A1 SLC25A16 SLC25A37 SLC35F5 SLMAP SMAD3 SMIM44 SNRPD2 SNX25 SOX4
SPIRE1 SPNS1 SPTBN4 SQSTM1 SREBF1 SRP68 SSH2 SSR1 SSR4 ST3GAL3 SUMO2 SUPT6H SUSD1 SVIL SYAP1 SYMPK SYT1 TAF2 TANK TAOK3 TAPBP TBC1D8 TBL1X TBX18 TCF12
TENT2 TFPI TGFBI TGFBR2 TGM2 THRB THSD7A TLK2 TM4SF1 TM9SF3 TMEM267 TMEM41B TNFRSF10B TNFSF15 TNPO1 TNRC6B TOM1L1 TOM1L2 TPM1 TPT1 TRAM1 TRAPPC9 TRIM28 TRIO TRPM7
TSLIG1 TTC17 TTC19 TTC21B TTC28 UBAP2 UBE2D3 UBE2K UBE2O UBE3A UBE3C UBR3 UGDH UNC13A UNC13B UNK UPF3B USP15 USP36 USP53 USP9X UTRN UVRAG VDAC2 VIM
VMP1 VTI1A VWA8 WDR44 WDR70 WWC1 WWTR1 XIAP YAP1 YWHAQ ZBTB20 ZBTB7A ZCCHC7 ZDHHC20 ZDHHC21 ZKSCAN1 ZMYM2 ZMYM4 ZNF281 ZNF518A ZNF638 ZNF644 ZNF652 ZSWIM5 ZYG11A
